Organism: Homo sapiens
Source: Harmonizome dataset NIBR DRUG-seq U2OS MoA Box Gene Expression Profiles
Set type: drug perturbation
Association: gene-drug perturbation associations by differential expression of gene following drug perturbation
Measurement: gene expression by RNA-seq

Increased expression (5):
HDAC5, MT2A, ITGB5, NNMT, GNAS

Decreased expression (2):
TMED9 KRT75

Gene list: AA-67-TP08_10uM
Dose=10uM, Rimonabant, IL-6 production inhibitor;CNR1 antagonist;Cannabinoid CB1 Inverse Agonists targeting CNR1 (Novartis, 104850)
Link: https://pubchem.ncbi.nlm.nih.gov/compound/104850
